LJP005 MCF7 3H-radicicol-10
Homo sapiens, Enrichr library LINCS L1000 Chem Pert

Set type: genes differentially expressed after treatment with a drug or compound
Resource: https://clue.io/

Up-regulated or higher (61):
ADGRE5, AKR1C1, AKR1C2, ALDH2, AMIGO2, ATF4, BAG2, BAG3, C6orf62, CCN1, CEMIP, CMAHP, CXCL12, DDIT3, DDIT4, DDX42, DNAJA1, DNAJB1, ENC1, FOLR1, GAB2, GADD45B, GALNT3, GULP1, GZMB,
H3C10, HDGFL3, HERPUD1, HMOX1, HSP90B1, HSPA1A, HSPA6, HSPD1, HSPH1, INHBB, LBH, LCP1, MAP1B, MICALL1, MMP11, MYO1B, NKG7, NUPR1, OGT, PHLDA1, PLK2, PRF1, PRKCB, PTGES, SERPINH1,
SH3TC1, SLC16A7, SLC3A2, SLC5A3, SYNGR3, TAGLN, TARBP1, TCL1A, TESC, TIMP3, VAMP8

Down-regulated or lower (76):
A2M, ADAMTS1, AGT, ALDH1A2, ARHGEF3, BEX1, CCL20, CD47, CD9, CFB, CLC, CPE, CXADR, CXCL8, DBI, DEPTOR, DNAJC12, DPYSL3, ELANE, FABP4, FABP5, FCER1A, FHL1, FKBP1B, FN1,
GPM6A, GUSBP3, HES1, HIP1, HMG20B, IDH1, IFT57, KIAA0485, LGALS1, LGR5, LMO2, LPL, LYZ, MAF, MAGEA3, MAP7, MFSD12, NES, NR4A3, NRN1, PDZK1, PEA15, PLAT, POLR2E, PPA2,
PRTN3, PRUNE2, PTCH1, QPCT, RFX5, RGS1, RNASE1, RNASE4, SCGB1D2, SCGB2A2, SEPTIN10, SGK1, SLC16A6, SRGN, SRPX, SYNGR2, TFF1, TFF3, TM4SF1, TOX3, TPSAB1, TPSB2, VAMP3, VIM, VWA5A,
ZDHHC11
